Gene list: LJP006 MCF10A 3H-OSI-027-0.37
Species: Homo sapiens
Database: Enrichr library LINCS L1000 Chem Pert
Set type: genes differentially expressed after treatment with a drug or compound
Resource: https://clue.io/

Up-regulated or higher (52):
AGR2, AKR1C1, AKR1C2, ALCAM, APOBEC3B, AUTS2, CBR3, CCL19, CCNG2, CD24, CHGB, CHIC2, CYTH1, DDX3Y, DST, EGFR, GPNMB, GULP1, HOXC6, HSPA2, IFITM1, IGFBP6, IL7R, INPP4B, ITM2A,
KDM5A, KDM5D, KIF14, KLF2, KYNU, LAMC2, MAP1B, MAPK13, MET, NDNF, NDRG1, NEFL, OLFM1, PAPSS2, PDGFRA, PLPP3, RPS4Y1, SERPINE2, TFAP2A, TFPI, TMT1A, TOX3, TRAF3IP2, TRBC1, TSC22D3,
TSPAN8, TUBA1A

Down-regulated or lower (44):
- BCAT1 (branched chain amino acid transaminase 1)
- BCHE (butyrylcholinesterase)
- BID (BH3 interacting domain death agonist)
- CBFB (core-binding factor subunit beta)
- CCL4 (C-C motif chemokine ligand 4)
- CDC25A (cell division cycle 25A)
- CFI (complement factor I)
- CXADR (CXADR cell adhesion molecule)
- ELANE (elastase, neutrophil expressed)
- FASTKD5 (FASTK mitochondrial RNA regulator 5)
- FKBP11 (FKBP prolyl isomerase 11)
- HBB (hemoglobin subunit beta)
- HOPX (HOP homeobox)
- HSPA1A (heat shock protein family A (Hsp70) member 1A)
- IL17RB (interleukin 17 receptor B)
- IL1RN (interleukin 1 receptor antagonist)
- JMJD6 (jumonji domain containing 6, arginine demethylase and lysine hydroxylase)
- KLK10 (kallikrein related peptidase 10)
- KLK11 (kallikrein related peptidase 11)
- KLK5 (kallikrein related peptidase 5)
- KLK7 (kallikrein related peptidase 7)
- LAPTM4B (lysosomal protein transmembrane 4 beta)
- LOC100505650
- LRIG1 (leucine rich repeats and immunoglobulin like domains 1)
- LRP4 (LDL receptor related protein 4)
- MRPS16 (mitochondrial ribosomal protein S16)
- MUC16 (mucin 16, cell surface associated)
- PPBP (pro-platelet basic protein)
- PPIF (peptidylprolyl isomerase F)
- RNASE2 (ribonuclease A family member 2)
- RRS1 (regulator of ribosome synthesis 1)
- S100A8 (S100 calcium binding protein A8)
- SCD (stearoyl-CoA desaturase)
- SERPINB2 (serpin family B member 2)
- SLPI (secretory leukocyte peptidase inhibitor)
- SRGN (serglycin)
- ST3GAL5 (ST3 beta-galactoside alpha-2,3-sialyltransferase 5)
- SUB1 (SUB1 regulator of transcription)
- TCERG1 (transcription elongation regulator 1)
- TFRC (transferrin receptor)
- TMPRSS3 (transmembrane serine protease 3)
- UNC13B (unc-13 homolog B)
- WT1 (WT1 transcription factor)
- XIST (X inactive specific transcript)
